Set: MCF7 BUSULFAN 1ΜM 24H
Species: Homo sapiens
Database: Enrichr library Sciplex Drug Perturbation Signatures 2025
Set type: genes differentially expressed after treatment with a drug or compound
Resource: https://jaspar.elixir.no/

Up-regulated or higher (500):
AAK1, AATF, ABLIM1, ABTB2, ADAR, ADARB1, ADCY1, AFDN, AFTPH, AGPAT3, AHCYL2, AMMECR1, ANKRD17, AOPEP, AP3B1, AP4E1, APPBP2, ARFGEF1, ARFGEF3, ARID4B, ARIH1, ARL6IP5, ARRB1, ARTN, ASH1L,
ATAD5, ATOSA, ATP1B3, ATP5F1B, ATP6V0B, ATP8B1, ATXN1, AXIN1, BACE2, BAZ1A, BBX, BCAS3, BCAS4, BCCIP, BCKDHB, BCR, BLVRB, BPTF, BRI3BP, BRWD1, BTAF1, C1QBP, CACNA1C, CALCR, CAMSAP2,
CBFA2T2, CBR4, CC2D1A, CCDC12, CCNI, CCSER1, CCT5, CDK5RAP1, CDKAL1, CDPF1, CDV3, CELF1, CEP104, CEP128, CEP192, CFAP161, CFAP97D1, CHD6, CHD8, CHD9, CHURC1, CMIP, CNBP, CNKSR3, CNOT1,
CNOT10, COBL, COMMD10, COX7A2, CSDE1, CST3, CTBP2, CTNNA1, CTNNB1, CUEDC1, CUX1, CYB561, DALRD3, DAND5, DCDC2, DDHD1, DDI2, DDX46, DENND1A, DESI2, DGKH, DHX15, DHX36, DHX9, DIAPH1,
DIAPH2, DMXL2, DNMBP, DOCK1, DPYD, EEF1A2, EEIG1, EFL1, EHMT1, EIF2AK1, EIF2AK2, EIF2S1, EIF2S3, EIF4E, EIF4G1, ELF2, ELK4, ELOF1, ENAH, EP400, EPC1, EPS8, ERBB4, ERN1, ERO1A,
ESR1, ETFA, FAF2, FAM217B, FARP1, FAU, FBXL4, FBXO34, FBXO42, FGF13, FLNB, FNDC3A, FOXK2, FOXO3, FRS2, FXYD3, GABPB2, GAN, GAPDH, GART, GATAD2B, GCLC, GDE1, GDNF, GFPT1,
GK5, GLO1, GLYR1, GMPS, GNA12, GNA13, GNA14, GNAS, GNB1, GNG12, GNGT1, GOLM2, GPBP1, GPBP1L1, GPC1, GPC6, GPHN, GTF3C2, HACD2, HDGF, HDLBP, HECTD1, HERC1, HERC4, HIF1A,
HLA-E, HNRNPAB, HS6ST3, HSPA9, HSPB1, HSPD1, IDS, IFI6, IGFBP4, ILF3, INO80, INVS, IP6K1, ISOC2, IST1, ITM2B, ITPRID2, JAK1, KANTR, KAT6A, KATNIP, KDM3B, KDM5B, KDM6A, KIF13A,
KIF2A, KLHL24, KPNA4, KPNB1, KRI1, KRT18, KRT19, KRT8, KRT81, KTN1, LAMA5, LAMP2, LAMTOR1, LARP1, LARP4, LARP4B, LDLRAD4, LGALS3BP, LIMS1, LIN54, LMBR1, LMX1B, LPGAT1, LRCH1, LRIG1,
LRPPRC, LRRFIP1, LTAP1, MACF1, MACROD2, MACROH2A1, MAPK6, MARCHF5, MARCKSL1, MBD5, MBNL3, MBOAT1, MCFD2, MDGA2, MDM2, MDN1, MECOM, MED13, MED27, MKNK2, MLEC, MLPH, MLXIP, MPRIP, MRE11,
MRPS18B, MSI2, MTFR1, MTG2, MYB, MYL12B, MYOF, MZT2B, N4BP3, NAA50, NACA, NACC2, NAV1, NBPF1, NCKAP1, NCOA2, NDUFAF6, NDUFS1, NEDD4, NEDD4L, NHSL1, NIBAN2, NINJ1, NMT1, NONO,
NOS1AP, NRCAM, NRG3, NSD1, NUCKS1, NUDT3, NUFIP2, NUMB, NUP205, OLA1, OSBPL11, OSBPL2, PABPC1, PABPC1L, PANK2, PARD6B, PARK7, PATJ, PAXX, PBRM1, PCBD2, PCNX4, PDE8A, PDLIM5, PDS5B,
PGR, PHACTR2, PHC3, PHF20L1, PHPT1, PI4KB, PIAS1, PIK3CB, PKIB, PKM, PKN1, PLCB4, PLEKHA5, PMP22, POLG2, POMP, PPFIA1, PPP1R7, PPP2R5E, PPP4C, PPP4R2, PRDX1, PRDX2, PRKCA, PROC,
PRPF4, PRPF6, PRXL2A, PSMA4, PSMB5, PSME4, PTBP3, PTGES2, PTMA, PTPN12, PTPN14, PTPRA, PTPRG, PTPRJ, PTPRK, PURB, QKI, QRICH1, R3HCC1L, RAB14, RAB31, RABGAP1, RALGPS1, RAPH1, RB1,
RBL1, RBM6, REEP3, RGS6, RHOT1, RIGI, RNF111, RPL11, RPL23A, RPL29, RPL35, RPL39, RPL8, RPN2, RPS14, RPS24, RPS25, RPS28, RPS29, RREB1, RSL1D1, RSL24D1, RSRC1, S100A11, S100PBP,
SACK1B, SAMD1, SBF2, SEC31A, SERBP1, SERPINA2, SERPINB6, SF3A1, SF3B3, SFSWAP, SFT2D2, SFXN2, SHANK2, SIPA1L2, SKP1, SLC10A7, SLC25A2, SLC25A25, SLC30A6, SLC35E2B, SLC38A2, SLC39A11, SLTM, SLU7, SLX4IP,
SMAD5, SMARCC1, SMIM14, SMIM44, SNRNP70, SNX27, SOS1, SPIDR, SPPL2A, SREBF2, SREK1, SRSF3, SSH2, STAG2, STAT1, STAU1, STC2, STK24, SYNCRIP, TAF1, TAF7, TASP1, TATDN1, TBC1D9B, TBX2,
TDRD3, THSD4, TIAM1, TKT, TLE5, TMEM117, TMEM63A, TMEM64, TMEM87A, TMF1, TMPRSS4, TNPO2, TOGARAM1, TOX4, TRAF3, TRAPPC10, TRIM24, TRIOBP, TRIP12, TRMT61B, TRPM7, TSC22D2, TSEN2, TTLL10, TUBB,
TUFM, TULP4, TXN2, TYK2, UBAP2, UBC, UBE2D2, UBE2E2, UBE2G1, UBE2H, UBE2K, UBE2R2, UBE3C, UBL4A, UBN1, UBR3, UGDH, UQCRC2, USP1, VPS13A, VPS72, WAC, WDFY1, WDFY3, WDHD1,
WWOX, WWP1, XIAP, XRCC5, XRN1, YARS1, YLPM1, YME1L1, YWHAB, YY1, ZBTB7A, ZC3HAV1, ZCCHC7, ZFAND3, ZFHX3, ZFP36L2, ZNF280D, ZNF496, ZNF609, ZNF638, ZNF75D, ZNF782, ZNF800, ZNRF1, ZSWIM6

Down-regulated or lower (500):
FUS, LIN52, IER3, SRRM2, RALY, ABCA5, FTH1, SYT1, PPP6R2, ALDH7A1, SNX4, IGFBP5, EEF2, ARL6IP1, EIF2AK3, CENPF, CTNND2, NECAB1, GNAQ, CAPN2, VPS13C, CDYL, KYNU, ACTG1, DRC4,
CAPN7, ERMP1, VDAC2, TLE1, PCNT, RPL14, KDM5A, MGAT5, BCAS2, CLASP1, UPF2, SCAMP2, IDH2, NRP1, USP34, LDLR, SLC44A2, ATP9A, AHNAK, PRMT2, MGLL, EPHA4, SNX29, ATP8A2, POLR2A,
MYH9, FCHO2, VPS41, MAP3K1, SEZ6L2, RERG, GSTK1, TMEM120B, RPLP0, JUP, MAP4K3, PAFAH1B1, ADAM10, ARHGAP35, DLG5, RPS27A, MALRD1, DSPP, MYADM, USP32, RPL3, P4HB, MORF4L2, HNRNPA1, CLCN3,
RPL4, TENM3, PIEZO1, SLC11A2, UBQLN1, TPM3, ATG4B, IFNAR1, PDE4D, DDX17, FRYL, PLEKHA7, EDF1, FZR1, CMC1, APBB2, DENND4C, ALKBH5, LRP6, PITPNC1, MACROD1, RPL26, FBRSL1, KRT80, GALNT6,
NF2, G3BP1, KCNK6, GSE1, LARS2, SLC39A9, IRF3, OGA, MYO1E, SIN3A, WDR70, CRTC1, MSH2, RHOBTB3, MPP7, CTSD, RPS2, GOLGB1, SFMBT1, NCOR1, INPP4B, CALM1, XBP1, MAP4K4, DAAM1,
DYNLL2, VMP1, NALF1, RARS1, SPRED2, NCAM2, SLCO3A1, GREB1, RCOR1, TASOR2, ASXL2, CFDP1, INHBA, MUC16, CSRP1, NR3C1, MTHFD1, TPT1, USF3, S100A13, RASA2, TOP6BL, SMYD3, DDX49, GSTO2,
RPS16, RANGAP1, EEIG2, RTN4RL1, SEMA3B, PPP2R5C, JARID2, BICRAL, PHF14, WEE1, GALNTL6, NPEPPS, EGFL7, PBX3, TRIM33, XKR6, SYNE2, SMARCB1, NAV2, RPRD2, SYAP1, MARCHF6, VEZT, HOMER1, CANX,
TPM1, TPM4, DSTN, CACNG4, CLSTN1, CRIM1, SETD1B, ANKRD11, POLR1A, RNF38, SLF2, PBX1, PDXK, ATXN7L1, CELSR2, DDX6, EXD3, MKI67, TCERG1, PLXNA4, TMEM245, NOA1, WBP1L, BTN3A3, TRPC1,
MAP3K20, HS3ST3A1, COP1, MAN1A2, HMGCS1, KMT2C, CTSA, ERICH1, H3-3B, SRGAP2, DSTYK, NIPSNAP1, TANC2, VAV2, BMP7, AGO3, EZR, NFX1, CDIPT, ANLN, FOXP1, EPCAM, ARHGAP12, FAM13B, PCBP3,
AZIN1, GSK3B, POGZ, PMS2, CMC2, PPDPF, AURKA, MED12L, POTEF, PHF21A, SLC38A1, TRIP11, RRN3, YWHAZ, PLCB1, MAPK14, ZNF217, EAPP, SNRNP40, CUL3, PLK2, CAMKMT, KAT6B, ZC3H18, GAREM1,
TJP2, PPCDC, CALR, CLU, FLNA, EVL, MCU, GALNT10, ARHGAP17, AGAP1, RPL13A, EXOC6B, EMC3, SPTBN1, FKBP15, XPO5, CLPX, RALGAPA2, FANCC, ARSG, RPL37, TAMM41, STK39, ZBTB35, ZSWIM5,
GID8, SPTLC2, NOTCH2, SYTL2, DST, HADHA, ERC2, SETDB1, NCKAP5, SRPK2, IRS1, ABCA12, TM7SF3, SCD5, EPN2, ATXN7, COX8A, RBBP4, EIF3A, TBL1XR1, ZNRF3, RPL18, DSG2, SMG1, BCAS1,
RBM47, KAZN, GLCCI1, NAALADL2, MAX, DHDDS, SP3, CLTC, MAP3K2, CCDC91, TFF1, SLC35F2, DPY19L4, ACSF2, PANK3, CSPP1, MAPK1IP1L, SPTSSB, PXDN, SERINC5, ADGRG6, GTF2A1, CFAP44, TM9SF2, KIAA1671,
ITGB1, OSBPL9, BCL2, ERP44, MLLT10, NSMCE2, ACACA, BASP1, CD47, TRIM25, ACTN4, EYA2, PPP1R13B, RNF103-CHMP3, SCFD2, FAM193A, ARHGAP26, VPS53, MAML3, MTA3, DAD1, SQLE, PITPNA, CDC42BPA, RNF168,
PKN2, TACR1, RPS17, TFDP2, NT5C3A, SIPA1L1, SLC7A2, ANXA2, CLIC4, SIRT1, RPS3, RNFT1, NR4A1, S100A10, DNAJC1, SLC1A5, GATA3, RAB10, EMP2, PRMT3, PACS1, ESYT1, TCF7L2, EPPK1, KDM4C,
SLC39A6, ATP5MC2, SAMD12, PPP1CA, GAPVD1, MAP4K5, SMCHD1, AGO2, ATG7, PRKAR1A, FOXA1, ZBTB25, ADIPOR2, RPL35A, ELOVL6, STK38L, CYRIB, MGMT, COMMD1, CD81, SFTPA2, SEL1L, SNX14, FERMT2, RPL7A,
HMCN1, XPNPEP3, ACYP2, ECE1, CD9, KIF1C, ENSA, NAV3, MYO6, GARNL3, PRCC, TRIM37, KCTD3, COL4A5, LNPEP, CD24, TMSB4X, YWHAE, NCS1, TFAP2C, EXT1, RNF43, INTS2, RABEP2, ATP6AP1,
PPM1H, NFAT5, FYTTD1, MECP2, GALNT15, TM9SF4, VPS51, ADCY9, TGFB2, CYP1B1, LMNA, PLEC, GLG1, ACSL3, BCAR3, LONRF2, TBC1D9, CKAP5, ENOSF1, DSCAM, PCNX2, PACSIN2, AREG, MRTFA, DOCK4,
ATP9B, ZKSCAN1, COBLL1, MAP3K4, RUNX1, SEPTIN6, SEMA3C, SEPTIN9, PTPRF, TFRC, AGR2, CYCS, CA12, MYH14, SYNGR2, OGDH, CTPS2, LGALS3, TMBIM6, SENP5, TAGLN2, EMCN, CCDC6, PTTG1IP, CLINT1,
NIPAL2, SVIL, MED13L, FNBP1, ATP5MJ, THBS1, LRSAM1, GFRA1, JUN, SSR1, KMT2A, GTF2I, VPS13B, RSF1, ZNF490, AP2S1, MAST4, RASAL2, CD63, MIA3, SLC25A21, ASCC3, IGF1R, ZMYND8, PAWR
